Organism: Homo sapiens
Source: Harmonizome dataset LINCS L1000 CMAP CRISPR Knockout Consensus Signatures
Set type: gene perturbation
Association: gene-gene associations by differential expression of gene A following perturbation of gene B
Measurement: gene expression by L1000 assay

Increased expression (250):
S100A9, EMP1, AKR1C2, XIC, PLBD1, S100A7, TUBB2A, S100A8, GABRP, AKR1C3, AKR1C1, CNPY3, HPGD, FABP4, TIMP3, AP1S2, VSNL1, SPRR1B, CEACAM6, CEP15, DSP, GLO1, GSTA4, S100A2, MDFIC,
S100A10, RPS5, XPO7, SMC1A, DSG3, LY6D, BEX1, SPRR3, SERPINF1, BLVRB, SPINK5, SLC6A14, PPIC, BAG2, KRT5, MX2, CRABP2, ENO2, SFRP4, PRDX2, KRT16, PLS3, KRT6A, COLEC12, RHCG,
FXYD3, SPRR1A, RNH1, SERPINB2, HSPB1, CHST2, KRT13, TRIM29, ANGPT1, IFRD2, RAB5C, MX1, ITGA6, SELENOP, AKR1B10, RGS2, POPDC3, MS4A6A, BTG3, MAGOH, DKK1, CD14, SRC, CSNK1A1, FGFBP1,
TUBB2B, PI3, MFAP2, POSTN, SYT1, CTSZ, KRT6B, B3GNT2, EFEMP1, NQO1, CDC45, CD59, USP18, TRIB3, TWIST1, ALDH1A2, BSG, DHRS3, DYNLL1, PRDX4, IL1RN, REXO2, ALOX15B, MUC5B, LCP1,
FLNB, SLC16A1, SKIC8, KCNN4, ELP1, CSTA, INA, IVL, PITX3, ANXA2P2, TMEM14B, TMSB15A, NREP, GPX2, PSMD8, GPRC5A, SDHD, KLF2, RPS6KA3, TMPRSS4, COG5, GYPC, CLDND1, KRT17, SPRR2B,
ADM, HNMT, CD248, ENPP2, TPD52L2, OAS2, PIN1, RAB23, TMEM14A, LYPD3, RPL29, SERPINA5, MFAP5, CYB5A, RAB9A, MNAT1, BMAL2, MRPL17, ALDH1A3, SPRY2, SLC2A1, POLE2, ADIPOQ, CD9, PDCD10,
ADORA2B, CD99, RSL24D1, MAPK6, CDC42, TEX10, COPS2, NDUFAF4, CLIC1, PFDN6, RPL26L1, TPM4, PSAT1, ARHGEF12, ITGB4, SRP72, ERP29, GSTZ1, CD58, EPHB3, TSPAN6, SERTAD2, RCAN1, MMP11, KCTD12,
KRT19, H2AC25, CD36, XAF1, FKBP1B, TNFAIP2, DEPP1, RPP40, GJA1, IFI27, CCDC86, REEP5, TMPRSS11E, SYNE3, LAMB3, IFI44L, IFI44, UGCG, SERPINB8, IDH3A, ATP5F1C, HPGDS, EPS8, LY86, SELENOF,
KLHDC3, FOXD1, SLC14A1, ABT1, ISG15, NMD3, PLD3, CES1, TTC1, POLR2D, FN1, PSMD10, HSPE1, E2F2, ID3, HERC5, ACSL5, PNO1, STX10, HAX1, NOTCH3, HLA-DRB1, DLST, CAPNS1, STAC,
BYSL, SMAGP, S100B, ODAM, RHEBP1, STEAP1, EMP2, COL6A3, MDK, GUK1, MED6, CD34, APH1A, CD48, MOXD1, CCNC, NDUFB3, S100A14, HAS2, CTSK, CSTB, HMBS, PSMA3, YIF1A, ADH5

Decreased expression (249):
XPNPEP1, RPS4Y1, TFPI2, NNMT, KCNJ16, SLC3A1, ZBTB16, SORL1, MAP7, LY75, MT1F, GOLGA8A, PCNA, CTBP2, SCGB1D2, SERPINE2, SLC24A3, SGK1, ZMYM2, MT1X, PBLD, MT1G, CPA3, MT1H, MT1HL1,
FABP1, DACH1, NPTX2, SLC1A1, MGLL, ALDH8A1, ARHGAP29, PLAAT4, UBR7, GNG11, LRIG1, MYB, EIF1AY, LIMCH1, BASP1, PDE1A, PDE10A, ADD3, NPY1R, AGTR1, TRIM8, LSM5, ARNT2, KIF16B, RTN1,
LRP2, NFIB, SLC4A4, PLA1A, PDZK1, COBL, NAV2, ACSM3, PUF60, SCGB2A2, CDH1, MBNL1, CPS1, KDM5D, MT1M, CRP, MAP3K5, CAMK2N1, RASSF2, ZHX2, PPP1R16B, TOX, COL4A3, TACSTD2, DEPTOR,
PIK3CB, ZNF623, KRT18, PDZD8, GALC, PLEKHA5, TCIM, PLCB4, PBX1, SETD6, PON2, ADGRG6, ABCC4, SFXN3, HAL, SHTN1, MAF, TRAF3, IRS2, HECA, ENPEP, JADE1, TM9SF3, ZBTB18, VNN1,
SYBU, DEGS1, PLAAT3, UGT2B28, WFDC1, CXCL9, CELSR1, CHD7, FOSB, ABCB1, BTG2, WBP1L, GNAS, PCK1, GALNT7, CYFIP2, PDCD4, CRTC3, NBL1, PELI2, RGS5, PADI2, NR2F2, DNAJC12, PRKACB,
SLC30A1, TMT1A, MSLN, SEL1L3, GREB1, LDLRAD4, MKNK2, RAB13, PTK2, TIMP1, QDPR, SCRIB, TSPAN12, MS4A3, RNF167, ALDOB, GOLGA8H, BMP2, GALNT2, EPCAM, CSPP1, YTHDF1, LINC00623, PFKFB3, KIFBP,
INSIG1, PHF20, DTX4, PRUNE2, SLC39A8, TNIK, C1orf115, LAMP1, FTO, DDAH1, ARHGAP6, FGFR2, MT1E, NSDHL, SLC22A5, CPM, AKR1B1, MAP3K7CL, SIK1, UBR4, LUM, MGAM, SIRPA, RERE, RAP1GAP2,
JAG1, MCAM, BIRC2, SUSD6, ELAC2, KCNAB1, ADAMDEC1, CFB, NUP93, LPGAT1, CLU, CACNA1D, ELAPOR1, ARHGEF40, IQCE, PDZK1IP1, FBXO21, EEF1D, AUTS2, CSGALNACT1, NFASC, NASP, GRAMD1C, SLC44A4, SPOCK2,
GALNT6, ITPRID2, ERCC5, CDKN1A, KRT20, PTPRD, TTC19, TP53BP1, DDX3Y, TMCC1, KAZN, PTEN, DHTKD1, RPS6KA2, SCNN1A, ITGAV, CRISP3, GRB14, RAI2, TMEM184B, INSR, HNRNPA1, TAPBP, EDN3, UGT2A3,
CCDC198, ATP2B1, CDR1, PSPC1, PPARGC1A, C9, CDH6, TGFBI, RPS6KA5, FTH1, VAV3, CCP110, SORD, WWOX, ADAM9, CPB1, SEMA5A, PACSIN2, PARM1, RBM47, PATJ, PTP4A2, RIN2, ARG1

Set: GJB7
gap junction protein beta 7 (NCBI Entrez Gene Database, 375519)
Link: https://ncbi.nlm.nih.gov/gene/375519
